Set: GSE169155_5_v_2_acetaminophen_mouse
Species: Mus musculus (genes given as human orthologs)
Database: Harmonizome dataset RummaGEO Drug Perturbation Signatures
Description: wildtype id apap strain c57bl/6 sex male intraperitoneal injection liver group acute vs alkbh8def id saline strain c57bl/6 sex male intraperitoneal injection liver group chronic (RummaGEO, )
Study: GSE169155
Link: https://rummageo.com/term-search?q=GSE169155
Set type: drug perturbation
Association: gene-drug perturbation associations by differential expression of gene following drug perturbation
Measurement: gene expression by RNA-seq

Increased expression (358):
A1CF AASDHPPT ABCB10 ACBD5 ACSL1 ACSM1 ADAMTS7 ADIPOR2 ADRB3 AIF1 AKT2 ALDH8A1 AMACR ANKRD46 ANO9 ANPEP APLF ARAP1 ARB2A ARHGAP6 ARMC2 ASAP3 ATOX1 ATP6V1G2 AUP1
AURKAIP1 B3GALNT2 BAAT BANK1 BANP BCR BLOC1S5 BRD3 BRI3BP BTBD6 C14orf93 C19orf12 C1QL3 C1RL C2orf72 C9orf152 CABLES2 CACFD1 CANT1 CBY1 CCDC85C CCR3 CD99L2 CDC14B CDC42EP4
CDC50B CDH15 CDIN1 CDK2AP2 CDPF1 CEP15 CEP55 CES3 CHAC2 CNOT8 COG4 COG5 COPS7A COQ9 CPN1 CPPED1 CSK CTC1 CTDSP1 CTSC CXCL12 CXorf58 CYB5D2 CYP2U1 DCLK3
DCUN1D2 DDO DENND2D DEPTOR DERL2 DHDH DIXDC1 DNAAF9 DNAJC1 DNAJC22 DNAJC28 DNASE2B DOLK DSG2 DUSP12 EFHC1 EFNA3 EIF4EBP2 ELOVL1 EPB41L4B EPHB4 ERG28 ERLIN2 ETFBKMT FAAH
FAM114A1 FAM149A FAM20C FAM234A FAM3A FBXL19 FBXO3 FCRL2 FDFT1 FGFR2 FIGN FLAD1 FMO1 FOXA2 FREM3 GALM GALNT4 GMCL1 GMPPB GMPR2 GRB7 GRHL3 GSTZ1 GTF2H4 HAAO
HAO2 HES6 HEXIM2 HIKESHI HYAL2 IDO2 IFT46 IFT52 IGFALS IGIP IKBKE IL36G ILK IMPA1 INHBA INPP5E IRF2BP1 IRF3 KANK2 KBTBD4 KCNMB2 KCTD7 KLHDC7A KLHL5 KNOP1
KXD1 LGR5 LIN37 LIPA LRIT1 LRRC17 LSM10 LSM2 LUC7L3 MAGEE1 MAGIX METTL17 METTL4 METTL8 MFHAS1 MGME1 MID1IP1 MITD1 MMD MOV10 MRM2 MRPL22 MRPL40 MRPL44 MRPL49
MRPL50 MRPS27 MSL1 MTAP MTFP1 MTRFR MYL6B MYPOP N4BP3 NACC2 NCBP2 NECTIN2 NECTIN3 NGRN NHSL3 NIT1 NKAP NPRL2 NR1H3 NR2F2 NTN3 NUDT16L1 NUDT2 NUDT22 NUDT7
OCEL1 OCLN OLFML1 OPA3 OST4 OXLD1 PACSIN3 PAOX PARP16 PARS2 PBX2 PCMTD2 PDIA5 PDZK1IP1 PHEX PIAS3 PIGQ PIGU PIGV PIK3C2B PIK3R2 PJA1 PLD3 PMVK POLD2
PPIL1 PPM1K PPT2 PRKD3 PROSER3 PTCD2 PTGR3 PTRH2 PURA PYCR3 RAB1B RAB3A RANBP3L RASSF6 RASSF7 RBBP4 RCBTB2 REPIN1 RILP RMND1 RNF135 RNF152 RNF181 RNPEP RPS6KA1
RPUSD4 RTP3 RTP4 RUFY1 SAMD8 SC5D SCAMP4 SCLY SCNN1A SEC14L2 SEC22A SEPHS1 SERPING1 SFXN5 SH2D4A SH3BP5 SH3BP5L SHMT2 SIRPA SIRT3 SIX5 SLC1A1 SLC25A1 SLC25A23 SLC26A8
SLC29A1 SLC33A1 SLC35C1 SLC35E2B SLC38A7 SLC6A13 SLC6A6 SMARCAL1 SNRNP35 SRD5A2 SSH1 ST13 ST6GAL1 SUCNR1 SVIP SYCP1 SYNGR2 SYVN1 SZRD1 TAGLN2 TAPBPL TARS2 TBC1D13 TBKBP1 TCAIM
TECR TFPI2 THAP2 THNSL1 THNSL2 THYN1 TIMCC TM7SF3 TMEM126B TMEM127 TMEM143 TMEM179B TMEM184A TMEM25 TMEM39B TMEM94 TPRA1 TPRKB TRAF4 TRHDE TRIM56 TRIOBP TRIT1 TRMT1L TTC21B
TTC9C TUBE1 TUFM TWNK TXLNB TYSND1 UBQLN4 UMPS UNC93B1 USP21 VAMP5 VMA12 VMA21 VMO1 VPS52 WBP1 WDTC1 WNT5B XKR8 XTBD1 YAE1 ZBTB40 ZDHHC18 ZDHHC6 ZDHHC9
ZER1 ZKSCAN7 ZNF2 ZNF219 ZNF358 ZNF444 ZNF467 ZNF524

Decreased expression (628):
THUMPD2, BMP2K, TRUB2, CLN8, ATG12, AEBP2, MAT2A, HIP1R, HERPUD2, LYSMD2, KDM5A, ARIH2, TBK1, RHPN2, CPSF7, DDIT3, ADCY1, SMAD1, JMJD1C, IST1, BCLAF1, TANC1, ELL, DDX3X, KANSL2,
TREM1, MOK, NIN, IGSF11, MYRIP, RAB27A, ACVR1B, ZNF644, HEATR1, THOC1, EPAS1, AFF4, WDR43, SLC2A1, GPAT3, CASZ1, RANGAP1, SHB, DYNC1LI1, ANLN, CAB39, LRRC75A, TCP11L2, BECN1, GADD45B,
PPP3R1, KIF21A, CIC, SYNPO, CHPF2, REL, PPP1R15A, PPP2R2D, BTG3, GALNT15, HSPB1, SERTAD2, INPP5K, HEXIM1, USP14, TNFRSF1A, MDM2, GXYLT1, KDM4A, SLC44A2, PDHB, ZFP36, IFFO2, ZMIZ1, MAPKAPK2,
GNL2, ZNF408, SPIRE2, COG3, VSTM4, RAPGEF5, SLC12A2, DDIT4, ORC2, CCDC86, SMG1, SLC25A22, RCL1, PYROXD1, HECA, RNF103, LNPK, BTG2, LEMD3, RCN2, REXO1, ABL2, AGFG1, EWSR1, GJA1,
IMPACT, MTNR1B, PCDH9, ESCO1, JUNB, SGK1, TNFRSF12A, DHX38, RPS6KA5, TTC21A, MIER3, FAM117B, SANBR, TNFRSF1B, SLC30A1, CCDC120, CTDP1, MTMR12, UBAP1, PRSS12, BAIAP2L1, UTP14A, MAP3K14, NFRKB, ATP8B3,
ADARB1, PDK4, ACER2, SP8, CCNK, SLC12A4, URB1, FCHSD1, TC2N, HNRNPH2, HECW2, CCNYL1, MAFK, INTS7, MIDN, MTBP, DUSP10, ERCC5, HMOX2, PDGFRA, LMBRD1, SYNM, NCBP1, DDX27, SLC35A4,
SOCS7, BZW1, ARF6, ATG2A, SLC25A33, NT5DC3, REPS1, TOX4, C1orf21, SMIM31, PIK3AP1, STAR, HAUS8, MTFR2, ZNF518A, HSPA5, CTSL, PRMT2IP, KRR1, RCC1, SLC45A4, FOXN2, PCNT, RCAN1, ABCG4,
RRAS2, EPRS1, SESN2, LRRC8C, NKTR, DDX52, ULK1, ANKRD44, RASGEF1C, TUBA1C, FER1L6, PRPF39, LEPR, ARID5A, H3-3B, IFRD1, GAN, MAFF, USP20, ARL4A, TXNRD1, KDM3A, SDAD1, HSPA9, ZNF623,
SRRM4, EPC2, SLC22A5, NDFIP2, HIF1A, RETREG1, TCHH, RNF38, L1CAM, DGKE, OGA, SLC39A14, CYYR1, CNTRL, ELL2, NCDN, TDG, CSRNP1, MAPK6, USP15, PPP4R2, MIOS, PSD, DHX9, TMEM132D,
GTF2A2, TANK, TMEM68, HEG1, RNF149, HNRNPAB, SRSF5, ARMCX5, MEF2D, PLEKHO1, SLC25A36, FBXW2, CDK17, PPP2R2A, CHD1, CHAMP1, SERINC4, SRXN1, DAAM2, NNMT, NUCLEOLIN, MORC2, ILDR1, ZFX, MAP3K2,
DDX28, THBD, PIK3IP1, RAP1B, BSDC1, XPO6, RBM15, SEC24A, RHOU, PGAM5, PPP2CA, MNT, SMTNL2, PICALM, ATF3, ASPRV1, NOP14, CILP2, TMA16, SUN1, THRAP3, CCN1, SRGN, BZW2, SPRTN,
CDC45, DYRK1A, MIDEAS, INO80D, EXOC5, ZBTB25, ACIN1, ZNF451, CIDEC, PLEKHG5, ZNF280C, RSL1D1, ZNF410, ERP27, FOXJ3, DUSP16, RNPS1, CDC42EP1, ZBTB11, RAB6A, GRB10, GIGYF1, UTP15, CRCP, PDSS1,
KAT6B, ZFP36L2, JUN, GADD45A, GNL3, PGM1, WTIP, RRP15, TCEAL5, WNT10A, SPAG9, CERS4, TTC1, BTC, CD68, FLT1, MAMLD1, HNRNPA1, ZC3H12B, RSRC2, TOLLIP, SIK1, TMPRSS2, SNIP1, HSPB8,
SLC25A51, ZNF777, C4orf46, ELOVL4, DCBLD1, ZNF746, ABI1, DUSP8, ANKRD11, CLDN14, TAF5L, FASTKD4, COL20A1, DGKH, ERRFI1, TRMT61A, RAB5A, PLEKHM2, HYAL3, MATR3, UNK, DDX21, SLC24A1, ADGRF5, IL20RB,
CLCN5, FUS, CHUK, HEATR9, MYO1G, AOX1, CCNO, SFPQ, ITGB3, RPS27A, WDR37, NAPB, ATP1B1, LYSMD3, LTA, ADGRG1, TSC22D2, ZSCAN25, FOSB, RELL1, PSPC1, LYSET, UBA2, ZNF703, ALKBH8,
PABPC4, GNA13, C4orf17, TAS1R2, ADAMTS15, GPT2, SMARCA5, AMPD1, C19orf85, KLHL29, SLC37A1, CD300LF, EPHA2, RNMT, MED13L, TACC2, RLIM, GSS, RRAGA, CS, TATDN2, INO80, LARP4, NUP50, STMN1,
CHD7, CD14, RRP1B, ZBTB21, CTNNAL1, PAFAH1B1, DNTTIP2, KLF6, LIN7B, GDF10, CDKN1A, PHACTR1, FBXO34, TMEM161B, ZBTB10, DDX20, ELK1, AQP7, SLC41A3, PDE12, HIC2, ACAP2, BAG5, KCNC3, BRD4,
SUN2, CSGALNACT2, PTPN23, SLC1A4, SFSWAP, IL17RA, KLHL12, FDXACB1, TBC1D15, KLF3, RHOB, REEP3, ETF1, PIM1, SP3, SLC38A2, PTPN21, TCFL5, EAF1, GRB2, IGFBP1, USP49, LCN2, KIF21B, MYBL1,
ETS2, CATIP, VPS18, ADORA1, WNT6, USP33, RNF20, DDX18, SH2D5, GDF15, GALNT2, GRHL1, C9orf72, AREG, TRIM67, TCERG1, CAMK2A, SUZ12, ENC1, TBCE, C21orf91, FST, MOSPD1, SON, ZNF655,
PSMD9, GLYR1, TRMT6, PLIN5, LAMTOR3, SF1, C18orf54, ANO6, UAP1L1, VMP1, EIF5, EPC1, SIRAL2, MARCHF7, NOM1, MSANTD7, ABTB3, MYOM1, PRDM4, C11orf86, TMEM87B, EIF3A, FBXL3, KDELR2, SRSF3,
BCL2L11, GATA6, SKIL, TIPARP, TRAF6, METTL24, SQSTM1, EFHB, TIMP3, POM121C, TMF1, MAP3K5, ERF, RORA, HMOX1, PAXIP1, NPM2, DOT1L, MARK3, ZDHHC17, PDP2, KIAA1671, SLC43A3, USP38, DNAJB4,
EPB41, MMS19, SENP2, SPECC1, VWA5B2, POLN, FRMD6, SPATA6, MYO1E, UTP18, ZFAND5, GOLGA5, UTP4, STK17B, GPRC5D, YTHDC1, CHD2, APBB3, FOSL2, CBLB, UBE2D3, ALKBH1, GOT1, SUCO, TROAP,
RYBP, RND3, MALT1, FAM107B, CCDC88C, BCL3, COL6A1, MYC, EML5, NFX1, CEP192, PTP4A1, ACKR3, COL12A1, BRWD1, EEA1, EIF4E, PRMT6, RRP12, C11orf24, RFFL, SRSF11, CEP85L, CRAMP1, SCIN,
TP53INP1, FABP4, SRSF4, HECTD2, IMP4, ZFAND2A, PCSK1, URI1, LMO4, AFG2B, EPPK1, RRS1, ANO2, LIMK2, PLK3, TAT, SERINC3, MAP7, SLC25A25, ING3, PTBP2, ATL2, TSHR, ATP9B, USP7,
RAB37, FZD6, PPP4R4, KIF5B, MAP1LC3B, ATP1B3, ATP6V1H, ITSN2, ARL2BP, EID3, PTK2, NT5C2, KPNA1, INTS15, ITPKC, HSPA2, OPN3, ARL8A, TGFBR1, NUDT4, AFF1, SLC4A7, DNAL1, FLVCR1, MATN4,
CHST15, NPTX2, TNS2
